CRCGN017_MCF10A.TP53.M_24H:L06
Homo sapiens, Harmonizome dataset Carcinogenome Chemical Perturbation Carcinogenicity Signatures

bromoethane 11.2 um perturbation at 24 h in MCF10A.TP53.M (Carcinogenome)

Set type: small molecule perturbation
Association: gene-small molecule perturbation associations by differential expression of gene following small molecule perturbation
Measurement: gene expression by L1000 assay

Increased expression (23):
NGRN, CCL2, TBC1D31, CCP110, DCUN1D4, RAB21, GRB10, ACAA1, TPD52L2, EDN1, RNFT1-DT, LY75-CD302, FOS, PIK3CA, CGRRF1, BIRC3, RFNG, THAP10, UGDH, NDUFB5, HIRA, ZNF273, PRSS12

Decreased expression (13):
KIF14, COG2, ELAC2, HEATR1, OXCT1, IFRD2, PSRC1, HIF1A, FER, CTSL, URB2, MSX1, FAM114A2
